# GSE127251 Ucp1-KO Fat 30C Mm InterscapBAT

Organism: Homo sapiens
Source: Enrichr library Diabetes Perturbations GEO 2022
Set type: genes differentially expressed in disease samples or models against controls
Resource: https://appyters.maayanlab.cloud/#/Gene_Expression_T2D_Signatures

Down-regulated or lower (146):
- ACTA1 (actin alpha 1, skeletal muscle)
- ACTN3 (actinin alpha 3)
- ADAM8 (ADAM metallopeptidase domain 8)
- AIF1 (allograft inflammatory factor 1)
- AMPD1 (adenosine monophosphate deaminase 1)
- ARL11 (ARF like GTPase 11)
- ATP2A1 (ATPase sarcoplasmic/endoplasmic reticulum Ca2+ transporting 1)
- ATP6V0D2 (ATPase H+ transporting V0 subunit d2)
- BCL2L14 (BCL2 like 14)
- C2 (complement C2)
- CACNA1S (calcium voltage-gated channel subunit alpha1 S)
- CARD11 (caspase recruitment domain family member 11)
- CASP4 (caspase 4)
- CASQ1 (calsequestrin 1)
- CATSPERD (catsper channel auxiliary subunit delta)
- CBR3 (carbonyl reductase 3)
- CCL4 (C-C motif chemokine ligand 4)
- CCL5 (C-C motif chemokine ligand 5)
- CCL8 (C-C motif chemokine ligand 8)
- CCR7 (C-C motif chemokine receptor 7)
- CD180 (CD180 molecule)
- CD2 (CD2 molecule)
- CD28 (CD28 molecule)
- CD3G (CD3 gamma subunit of T-cell receptor complex)
- CD5 (CD5 molecule)
- CD5L (CD5 molecule like)
- CD6 (CD6 molecule)
- CD68 (CD68 molecule)
- CD72 (CD72 molecule)
- CDCA7L (cell division cycle associated 7 like)
- CFB (complement factor B)
- CKM (creatine kinase, M-type)
- CKMT2 (creatine kinase, mitochondrial 2)
- COX6A2 (cytochrome c oxidase subunit 6A2)
- CPZ (carboxypeptidase Z)
- CTLA4 (cytotoxic T-lymphocyte associated protein 4)
- CTSS (cathepsin S)
- CXCL10 (C-X-C motif chemokine ligand 10)
- CXCR3 (C-X-C motif chemokine receptor 3)
- CYFIP2 (cytoplasmic FMR1 interacting protein 2)
- DDIT4L (DNA damage inducible transcript 4 like)
- DHX58 (DExH-box helicase 58)
- DLX3 (distal-less homeobox 3)
- DNMT3L (DNA methyltransferase 3 like)
- EEF1A2 (eukaryotic translation elongation factor 1 alpha 2)
- EPSTI1 (epithelial stromal interaction 1)
- F7 (coagulation factor VII)
- FAM110C (family with sequence similarity 110 member C)
- FOSL1 (FOS like 1, AP-1 transcription factor subunit)
- FOXP3 (forkhead box P3)
- GDF15 (growth differentiation factor 15)
- GDF3 (growth differentiation factor 3)
- GPNMB (glycoprotein nmb)
- GPR55 (G protein-coupled receptor 55)
- GSTA1 (glutathione S-transferase alpha 1)
- GZMB (granzyme B)
- GZMK (granzyme K)
- HK3 (hexokinase 3)
- HPSE (heparanase)
- HPX (hemopexin)
- HRC (histidine rich calcium binding protein)
- ICOS (inducible T cell costimulator)
- IFI44 (interferon induced protein 44)
- IFIT1 (interferon induced protein with tetratricopeptide repeats 1)
- IFIT2 (interferon induced protein with tetratricopeptide repeats 2)
- IFIT3 (interferon induced protein with tetratricopeptide repeats 3)
- IL21R (interleukin 21 receptor)
- IL23A (interleukin 23 subunit alpha)
- IL2RB (interleukin 2 receptor subunit beta)
- IL7R (interleukin 7 receptor)
- IRF7 (interferon regulatory factor 7)
- ISG15 (ISG15 ubiquitin like modifier)
- IZUMO1R (IZUMO1 receptor, JUNO)
- JCHAIN (joining chain of multimeric IgA and IgM)
- KCNE4 (potassium voltage-gated channel subfamily E regulatory subunit 4)
- KLK1 (kallikrein 1)
- KLRC1 (killer cell lectin like receptor C1)
- KLRC2 (killer cell lectin like receptor C2)
- KLRD1 (killer cell lectin like receptor D1)
- KLRK1 (killer cell lectin like receptor K1)
- LAMA1 (laminin subunit alpha 1)
- LAX1 (lymphocyte transmembrane adaptor 1)
- LCK (LCK proto-oncogene, Src family tyrosine kinase)
- LGALS3 (galectin 3)
- LY9 (lymphocyte antigen 9)
- MAB21L3 (mab-21 like 3)
- MMP12 (matrix metallopeptidase 12)
- MNDA (myeloid cell nuclear differentiation antigen)
- MPEG1 (macrophage expressed 1)
- MS4A7 (membrane spanning 4-domains A7)
- MX1 (MX dynamin like GTPase 1)
- MX2 (MX dynamin like GTPase 2)
- MYBPC2 (myosin binding protein C2)
- MYH1 (myosin heavy chain 1)
- MYH2 (myosin heavy chain 2)
- MYH4 (myosin heavy chain 4)
- MYLK2 (myosin light chain kinase 2)
- MYOZ1 (myozenin 1)
- MYPN (myopalladin)
- MZB1 (marginal zone B and B1 cell specific protein)
- NKG7 (natural killer cell granule protein 7)
- OAS2 (2'-5'-oligoadenylate synthetase 2)
- OAS3 (2'-5'-oligoadenylate synthetase 3)
- OLR1 (oxidized low density lipoprotein receptor 1)
- P2RY14 (purinergic receptor P2Y14)
- PDCD1 (programmed cell death 1)
- PLA2G4C (phospholipase A2 group IVC)
- PLAC8 (placenta associated 8)
- PLSCR2 (phospholipid scramblase 2)
- PODNL1 (podocan like 1)
- POU2AF1 (POU class 2 homeobox associating factor 1)
- PRF1 (perforin 1)
- PRRX1 (paired related homeobox 1)
- PTX3 (pentraxin 3)
- PVALB (parvalbumin)
- PYHIN1 (pyrin and HIN domain family member 1)
- RASEF (RAS and EF-hand domain containing)
- RGS1 (regulator of G protein signaling 1)
- RSAD2 (radical S-adenosyl methionine domain containing 2)
- RTP4 (receptor transporter protein 4)
- RYR1 (ryanodine receptor 1)
- SCIMP (SLP adaptor and CSK interacting membrane protein)
- SELE (selectin E)
- SEMA4D (semaphorin 4D)
- SLAMF7 (SLAM family member 7)
- SLC15A3 (solute carrier family 15 member 3)
- SLC7A11 (solute carrier family 7 member 11)
- SLC7A5 (solute carrier family 7 member 5)
- SLPI (secretory leukocyte peptidase inhibitor)
- SOCS1 (suppressor of cytokine signaling 1)
- SP140 (SP140 nuclear body protein)
- SPP1 (secreted phosphoprotein 1)
- SPTLC3 (serine palmitoyltransferase long chain base subunit 3)
- SRXN1 (sulfiredoxin 1)
- STAC2 (SH3 and cysteine rich domain 2)
- STAT4 (signal transducer and activator of transcription 4)
- TMEM26 (transmembrane protein 26)
- TNNC2 (troponin C2, fast skeletal type)
- TNNI2 (troponin I2, fast skeletal type)
- TNNT3 (troponin T3, fast skeletal type)
- TREM2 (triggering receptor expressed on myeloid cells 2)
- TTN (titin)
- UBD (ubiquitin like modifier D)
- USP18 (ubiquitin specific peptidase 18)
- XIRP2 (xin actin binding repeat containing 2)
- ZBP1 (Z-DNA binding protein 1)

Study: GSE127251
